Set: LJP007 MCF7 24H-NVP-TAE226-10
Species: Homo sapiens
Database: Enrichr library LINCS L1000 Chem Pert
Set type: genes differentially expressed after treatment with a drug or compound
Resource: https://clue.io/

Up-regulated or higher (73):
AKR1C3, CELF2, TFAP2B, DEPTOR, IFI6, TRIM2, ERBB2, GSPT2, MTCL1, NFKBIA, ALDH5A1, SRRM2, FOXO4, RETREG1, ACBD3, KRT18, CEACAM6, PROM1, GATA3, BCL2, WDTC1, RNF128, SGK1, SPRY2, DEPP1,
MXI1, TFF1, ZBTB18, DDIT4, MFAP5, WDR45, PTP4A1, HES1, FOXO1, PRUNE2, ANPEP, PTGIS, ITGB5, DSG2, NAV2, TNFAIP3, TMEM50A, MX1, VCAN, GRHPR, EPB41L3, MAMLD1, TRAF5, TSC22D3, VDAC1,
DUSP1, ARHGEF12, PDZK1IP1, VIM, XIST, DARS1, STK26, GSTM3, BEX1, ERBB4, ADAMTS1, MYB, CD55, GDF15, SLC39A6, IFITM1, GMPR, TNS1, LEF1, MX2, BNIP3L, ZNF91, ITIH5

Down-regulated or lower (42):
ASF1A, ASPM, BIRC5, BPHL, CCNF, CD58, CDC20, CDK1, CDKN3, CFH, COPS7A, CXCL14, DKK1, EFEMP1, EFNB2, F3, FABP5, GABPB1, GPM6B, GRWD1, H2BC8, HSD11B1, ID1, ID3, KIF14,
KIF20A, KLHL7, LAMP5, LRRC17, MALL, MPZL2, MRPL19, NEK2, OPN3, PDLIM1, PITX1, PLK1, RPS4Y1, SDC2, SELENOW, TAGLN2, YKT6
